CPC012 MCF7 24H-BRD-K72161580-10.0
Homo sapiens, Enrichr library LINCS L1000 Chem Pert

Set type: genes differentially expressed after treatment with a drug or compound
Resource: https://clue.io/

Up-regulated or higher (74):
- REEP4 (receptor accessory protein 4)
- IL16 (interleukin 16)
- RREB1 (ras responsive element binding protein 1)
- APEH (acylaminoacyl-peptide hydrolase)
- NFIB (nuclear factor I B)
- DR1 (down-regulator of transcription 1)
- CHD5 (chromodomain helicase DNA binding protein 5)
- NPRL3 (NPR3 like, GATOR1 complex subunit)
- EDA (ectodysplasin A)
- B9D2 (B9 domain containing 2)
- AFF1 (ALF transcription elongation factor 1)
- ASAP2 (ArfGAP with SH3 domain, ankyrin repeat and PH domain 2)
- EDEM3 (ER degradation enhancing alpha-mannosidase like protein 3)
- CLU (clusterin)
- RPA1 (replication protein A1)
- ZNHIT3 (zinc finger HIT-type containing 3)
- NR0B2 (nuclear receptor subfamily 0 group B member 2)
- ITGB5 (integrin subunit beta 5)
- FBXO24 (F-box protein 24)
- HAVCR1 (hepatitis A virus cellular receptor 1)
- CYLD (CYLD lysine 63 deubiquitinase)
- ITGB6 (integrin subunit beta 6)
- IFI44L (interferon induced protein 44 like)
- DTNA (dystrobrevin alpha)
- ATP6V0E1 (ATPase H+ transporting V0 subunit e1)
- PIGF (phosphatidylinositol glycan anchor biosynthesis class F)
- RASA1 (RAS p21 protein activator 1)
- ATAD2 (ATPase family AAA domain containing 2)
- IL27RA (interleukin 27 receptor subunit alpha)
- GLO1 (glyoxalase I)
- NR0B1 (nuclear receptor subfamily 0 group B member 1)
- HTR3A (5-hydroxytryptamine receptor 3A)
- USP14 (ubiquitin specific peptidase 14)
- GTPBP8 (GTP binding protein 8)
- CNOT8 (CCR4-NOT transcription complex subunit 8)
- ENSA (endosulfine alpha)
- INHBE (inhibin subunit beta E)
- SH3BP5 (SH3 domain binding protein 5)
- CACNA1I (calcium voltage-gated channel subunit alpha1 I)
- IDS (iduronate 2-sulfatase)
- CCDC91 (coiled-coil domain containing 91)
- ADA (adenosine deaminase)
- INVS (inversin)
- PKLR (pyruvate kinase L/R)
- HUS1 (HUS1 checkpoint clamp component)
- KIFC3 (kinesin family member C3)
- ABCA6 (ATP binding cassette subfamily A member 6)
- NPEPL1 (aminopeptidase like 1)
- PTMA (prothymosin alpha)
- ADAMTS8 (ADAM metallopeptidase with thrombospondin type 1 motif 8)
- MAGOHB (mago homolog B, exon junction complex subunit)
- GNAT1 (G protein subunit alpha transducin 1)
- CARTPT (CART prepropeptide)
- ESR1 (estrogen receptor 1)
- ULK2 (unc-51 like autophagy activating kinase 2)
- PODNL1 (podocan like 1)
- CA5BP1 (carbonic anhydrase 5B pseudogene 1)
- XK (X-linked Kx blood group antigen, Kell and VPS13A binding protein)
- BTNL2 (butyrophilin like 2)
- CROCCP3 (CROCC pseudogene 3)
- DDX31 (DEAD-box helicase 31)
- NOX4 (NADPH oxidase 4)
- CEP68 (centrosomal protein 68)
- CAPG (capping actin protein, gelsolin like)
- ATG10 (autophagy related 10)
- PTK2B (protein tyrosine kinase 2 beta)
- RNF34 (ring finger protein 34)
- CNOT3 (CCR4-NOT transcription complex subunit 3)
- LHCGR (luteinizing hormone/choriogonadotropin receptor)
- PPIA (peptidylprolyl isomerase A)
- DPYSL4 (dihydropyrimidinase like 4)
- APOE (apolipoprotein E)
- MIA2 (MIA SH3 domain ER export factor 2)
- ABCA5 (ATP binding cassette subfamily A member 5)

Down-regulated or lower (57):
ACTB ADAM5 ADCY2 ADRB2 ALDH4A1 ANKRD2 AP3S2 APOC4 APOD APPBP2 ASB1 ASGR2 ASH1L ATF6 BOLA1 BRCA2 CASP7 CD47 CDC23 CDK16 CES3 CHRNG COA1 COL4A6 CROCC
DAXX DCAF8 DECR1 DEGS1 DKFZP434A062 DSG2 DUSP3 EFHD1 EGFR FEZ2 FUBP1 GFI1B GPATCH3 GRN H2BC5 INPP1 JMJD6 LAMA3 LSR MYL9 NTRK2 OXCT1 PIP4K2B PLA2G4A PSME2
RAB27A RBM15B SATB1 STAT5B TGFBR2 TIMM17B ZC2HC1C
